# CPC006 A375 6H-quinacrine dihydrochloride dihydrate-10.0

Organism: Homo sapiens
Source: Enrichr library LINCS L1000 Chem Pert
Set type: genes differentially expressed after treatment with a drug or compound
Resource: https://clue.io/

Up-regulated or higher (72):
- CD24 (CD24 molecule)
- EPAS1 (endothelial PAS domain protein 1)
- ACSL5 (acyl-CoA synthetase long chain family member 5)
- ACTB (actin beta)
- KCNK1 (potassium two pore domain channel subfamily K member 1)
- PRCP (prolylcarboxypeptidase)
- GJB3 (gap junction protein beta 3)
- AKR7A2 (aldo-keto reductase family 7 member A2)
- CCKBR (cholecystokinin B receptor)
- CKB (creatine kinase B)
- CCDC59 (coiled-coil domain containing 59)
- PLS1 (plastin 1)
- LAP3 (leucine aminopeptidase 3)
- OAT (ornithine aminotransferase)
- ATF5 (activating transcription factor 5)
- ZNF329 (zinc finger protein 329)
- EP400 (E1A binding protein p400)
- MFNG (MFNG O-fucosylpeptide 3-beta-N-acetylglucosaminyltransferase)
- C11orf71 (chromosome 11 open reading frame 71)
- GULP1 (GULP PTB domain containing engulfment adaptor 1)
- NR4A3 (nuclear receptor subfamily 4 group A member 3)
- BTD (biotinidase)
- KIF5C (kinesin family member 5C)
- ETV2 (ETS variant transcription factor 2)
- C2CD2L (C2CD2 like)
- IDUA (alpha-L-iduronidase)
- CNOT3 (CCR4-NOT transcription complex subunit 3)
- CBFA2T2 (CBFA2/RUNX1 partner transcriptional co-repressor 2)
- TUBB6 (tubulin beta 6 class V)
- DSG2 (desmoglein 2)
- GYS1 (glycogen synthase 1)
- FUBP1 (far upstream element binding protein 1)
- CAPN10 (calpain 10)
- ECH1 (enoyl-CoA hydratase 1)
- CD8B (CD8 subunit beta)
- ITGB4 (integrin subunit beta 4)
- EIF1AX (eukaryotic translation initiation factor 1A X-linked)
- CLEC11A (C-type lectin domain containing 11A)
- MSX1 (msh homeobox 1)
- ITGB3 (integrin subunit beta 3)
- CLEC4A (C-type lectin domain family 4 member A)
- GTF2H3 (general transcription factor IIH subunit 3)
- FOSL2 (FOS like 2, AP-1 transcription factor subunit)
- DLGAP2 (DLG associated protein 2)
- IFI44L (interferon induced protein 44 like)
- COX7A2 (cytochrome c oxidase subunit 7A2)
- TNK2 (tyrosine kinase non receptor 2)
- MAPRE3 (microtubule associated protein RP/EB family member 3)
- NPTN (neuroplastin)
- APRT (adenine phosphoribosyltransferase)
- ALDH7A1 (aldehyde dehydrogenase 7 family member A1)
- IL12A (interleukin 12A)
- BTBD7 (BTB domain containing 7)
- ADA (adenosine deaminase)
- TBC1D9B (TBC1 domain family member 9B)
- AP2S1 (adaptor related protein complex 2 subunit sigma 1)
- EFCAB11 (EF-hand calcium binding domain 11)
- CLIC4 (CLIC family member 4)
- CCDC144A (coiled-coil domain containing 144A)
- ABCE1 (ATP binding cassette subfamily E member 1)
- SHB (SH2 domain containing adaptor protein B)
- COX7B (cytochrome c oxidase subunit 7B)
- CCDC91 (coiled-coil domain containing 91)
- CNOT8 (CCR4-NOT transcription complex subunit 8)
- COPS8 (COP9 signalosome subunit 8)
- NRCAM (neuronal cell adhesion molecule)
- PAGR1 (PAXIP1 associated glutamate rich protein 1)
- PRAMEF11 (PRAME family member 11)
- KCNMA1 (potassium calcium-activated channel subfamily M alpha 1)
- RAB3GAP2 (RAB3 GTPase activating non-catalytic protein subunit 2)
- ITPR1 (inositol 1,4,5-trisphosphate receptor type 1)
- MPIG6B (megakaryocyte and platelet inhibitory receptor G6b)

Down-regulated or lower (35):
- ADCY2 (adenylate cyclase 2)
- ADH5 (alcohol dehydrogenase 5 (class III), chi polypeptide)
- AP1M2 (adaptor related protein complex 1 subunit mu 2)
- ARNT (aryl hydrocarbon receptor nuclear translocator)
- BHMT (betaine--homocysteine S-methyltransferase)
- BICC1 (BicC family RNA binding protein 1)
- BLMH (bleomycin hydrolase)
- BMP2K (BMP2 inducible kinase)
- CACNA1I (calcium voltage-gated channel subunit alpha1 I)
- CASKIN2 (CASK interacting protein 2)
- CREB3L1 (cAMP responsive element binding protein 3 like 1)
- CRY2 (cryptochrome circadian regulator 2)
- EBP (EBP cholestenol delta-isomerase)
- GDI2 (GDP dissociation inhibitor 2)
- HLA-DMA (major histocompatibility complex, class II, DM alpha)
- HNRNPM (heterogeneous nuclear ribonucleoprotein M)
- HS3ST1 (heparan sulfate-glucosamine 3-sulfotransferase 1)
- KIF14 (kinesin family member 14)
- NRAS (NRAS proto-oncogene, GTPase)
- PLA2G15 (phospholipase A2 group XV)
- PLSCR3 (phospholipid scramblase 3)
- PLXDC1 (plexin domain containing 1)
- PLXNA1 (plexin A1)
- PPP1R14B (protein phosphatase 1 regulatory inhibitor subunit 14B)
- PRX (periaxin)
- PSPH (phosphoserine phosphatase)
- PTPN1 (protein tyrosine phosphatase non-receptor type 1)
- SESN1 (sestrin 1)
- SH3BP5 (SH3 domain binding protein 5)
- SIKE1 (suppressor of IKBKE 1)
- SLC22A1 (solute carrier family 22 member 1)
- SOX11 (SRY-box transcription factor 11)
- SSTR3 (somatostatin receptor 3)
- USP6NL (USP6 N-terminal like)
- ZNF586 (zinc finger protein 586)
